Gene list: BRD-K94012289_OSI-027_BT20_24_h_0.37_um
Species: Homo sapiens
Database: Harmonizome dataset LINCS L1000 CMAP Signatures of Differentially Expressed Genes for Small Molecules
Set type: small molecule perturbation
Association: gene-small molecule associations by differential expression of gene following small molecule perturbation
Measurement: gene expression by L1000 assay

Increased expression (80):
- NEAT1 (nuclear paraspeckle assembly transcript 1)
- RAPGEF2 (Rap guanine nucleotide exchange factor 2)
- SERINC3 (serine incorporator 3)
- CTSB (cathepsin B)
- MMP14 (matrix metallopeptidase 14)
- FYB1 (FYN binding protein 1)
- DYNLRB1 (dynein light chain roadblock-type 1)
- PDGFC (platelet derived growth factor C)
- LTBP3 (latent transforming growth factor beta binding protein 3)
- RTN2 (reticulon 2)
- RPS4Y1 (ribosomal protein S4 Y-linked 1)
- MMP13 (matrix metallopeptidase 13)
- KIAA0753 (KIAA0753)
- TIMP3 (TIMP metallopeptidase inhibitor 3)
- CPD (carboxypeptidase D)
- CDK6 (cyclin dependent kinase 6)
- KLHDC2 (kelch domain containing 2)
- CYTH1 (cytohesin 1)
- PRKCQ (protein kinase C theta)
- IGFBP6 (insulin like growth factor binding protein 6)
- GOLGA8A (golgin A8 family member A)
- BTG1 (BTG anti-proliferation factor 1)
- HSPA1A (heat shock protein family A (Hsp70) member 1A)
- SELENOP (selenoprotein P)
- PLAAT4 (phospholipase A and acyltransferase 4)
- RNMT (RNA guanine-7 methyltransferase)
- 1060P11.3
- LXN (latexin)
- ABHD4 (abhydrolase domain containing 4, N-acyl phospholipase B)
- DLG5 (discs large MAGUK scaffold protein 5)
- USP34 (ubiquitin specific peptidase 34)
- H2BC21 (H2B clustered histone 21)
- PNRC1 (proline rich nuclear receptor coactivator 1)
- VCAN (versican)
- FN1 (fibronectin 1)
- NBR1 (NBR1 autophagy cargo receptor)
- TPBG (trophoblast glycoprotein)
- CRIP1 (cysteine rich protein 1)
- F13A1 (coagulation factor XIII A chain)
- SCNN1A (sodium channel epithelial 1 subunit alpha)
- CSF1R (colony stimulating factor 1 receptor)
- GLUL (glutamate-ammonia ligase)
- TSPOAP1 (TSPO associated protein 1)
- RAB31 (RAB31, member RAS oncogene family)
- IRS2 (insulin receptor substrate 2)
- LTBP1 (latent transforming growth factor beta binding protein 1)
- AQP3 (aquaporin 3 (Gill blood group))
- GOLGA8B (golgin A8 family member B)
- HNMT (histamine N-methyltransferase)
- HMOX1 (heme oxygenase 1)
- TIMP1 (TIMP metallopeptidase inhibitor 1)
- SPRED2 (sprouty related EVH1 domain containing 2)
- PPBP (pro-platelet basic protein)
- DHRS3 (dehydrogenase/reductase 3)
- PTPN6 (protein tyrosine phosphatase non-receptor type 6)
- TGFBI (transforming growth factor beta induced)
- SAT1 (spermidine/spermine N1-acetyltransferase 1)
- NCOA2 (nuclear receptor coactivator 2)
- H1-2 (H1.2 linker histone, cluster member)
- N4BP2L1 (NEDD4 binding protein 2 like 1)
- CST3 (cystatin C)
- EAPP (E2F associated phosphoprotein)
- CDK19 (cyclin dependent kinase 19)
- KLHL24 (kelch like family member 24)
- HBP1 (HMG-box transcription factor 1)
- WDR45 (WD repeat domain 45)
- C1RL (complement C1r subcomponent like)
- TFPI2 (tissue factor pathway inhibitor 2)
- SPDEF (SAM pointed domain containing ETS transcription factor)
- EXPH5 (exophilin 5)
- H1-10 (H1.10 linker histone)
- PSAP (prosaposin)
- INSR (insulin receptor)
- SERPINF1 (serpin family F member 1)
- TRAPPC6A (trafficking protein particle complex subunit 6A)
- ECHDC2 (enoyl-CoA hydratase domain containing 2)
- TPD52L1 (TPD52 like 1)
- HCLS1 (hematopoietic cell-specific Lyn substrate 1)
- ISLR (immunoglobulin superfamily containing leucine rich repeat)
- FCGBP (Fc gamma binding protein)

Decreased expression (71):
- ACAA2 (acetyl-CoA acyltransferase 2)
- ACAT2 (acetyl-CoA acetyltransferase 2)
- ADAT1 (adenosine deaminase tRNA specific 1)
- AK4 (adenylate kinase 4)
- AKR1C3 (aldo-keto reductase family 1 member C3)
- BNIP3 (BCL2 interacting protein 3)
- BZW2 (basic leucine zipper and W2 domains 2)
- CCT2 (chaperonin containing TCP1 subunit 2)
- CDC25A (cell division cycle 25A)
- CDC6 (cell division cycle 6)
- CHI3L1 (chitinase 3 like 1)
- CYB5A (cytochrome b5 type A)
- CYCS (cytochrome c, somatic)
- DDIT4 (DNA damage inducible transcript 4)
- DDX21 (DExD-box helicase 21)
- ENO1 (enolase 1)
- FABP5 (fatty acid binding protein 5)
- FBP1 (fructose-bisphosphatase 1)
- FHL1 (four and a half LIM domains 1)
- G0S2 (G0/G1 switch 2)
- GAL (galanin and GMAP prepropeptide)
- GGCT (gamma-glutamylcyclotransferase)
- GINS2 (GINS complex subunit 2)
- GPI (glucose-6-phosphate isomerase)
- GREM1 (gremlin 1, DAN family BMP antagonist)
- HILPDA (hypoxia inducible lipid droplet associated)
- HK2 (hexokinase 2)
- HOMER1 (homer scaffold protein 1)
- IFRD2 (interferon related developmental regulator 2)
- IGFBP5 (insulin like growth factor binding protein 5)
- IGHM (immunoglobulin heavy constant mu)
- IGL (immunoglobulin lambda locus)
- IL13RA2 (interleukin 13 receptor subunit alpha 2)
- ITGAE (integrin subunit alpha E)
- KRT14 (keratin 14)
- KRT16 (keratin 16)
- KRT17 (keratin 17)
- KRT6B (keratin 6B)
- MCM10 (minichromosome maintenance 10 replication initiation factor)
- MMP12 (matrix metallopeptidase 12)
- MMP7 (matrix metallopeptidase 7)
- MRTO4 (MRT4 homolog, ribosome maturation factor)
- MTHFD1 (methylenetetrahydrofolate dehydrogenase, cyclohydrolase and formyltetrahydrofolate synthetase 1)
- MYBL2 (MYB proto-oncogene like 2)
- NME1 (NME/NM23 nucleoside diphosphate kinase 1)
- PAICS (phosphoribosylaminoimidazole carboxylase and phosphoribosylaminoimidazolesuccinocarboxamide synthase)
- PCOLCE2 (procollagen C-endopeptidase enhancer 2)
- PGK1 (phosphoglycerate kinase 1)
- PGM1 (phosphoglucomutase 1)
- PHB1 (prohibitin 1)
- PNP (purine nucleoside phosphorylase)
- PPP1R1A (protein phosphatase 1 regulatory inhibitor subunit 1A)
- PPP1R3C (protein phosphatase 1 regulatory subunit 3C)
- PRSS3 (serine protease 3)
- QDPR (quinoid dihydropteridine reductase)
- RFC2 (replication factor C subunit 2)
- RRAGD (Ras related GTP binding D)
- S100A2 (S100 calcium binding protein A2)
- S100A7 (S100 calcium binding protein A7)
- SCD (stearoyl-CoA desaturase)
- SDC2 (syndecan 2)
- SFN (stratifin)
- SLC2A1 (solute carrier family 2 member 1)
- SPINK1 (serine peptidase inhibitor Kazal type 1)
- SPRR1A (small proline rich protein 1A)
- SRPRB (SRP receptor subunit beta)
- SYNM (synemin)
- TMEM47 (transmembrane protein 47)
- TUBB6 (tubulin beta 6 class V)
- VDAC1 (voltage dependent anion channel 1)
- VIM (vimentin)
